Differentially Expressed Genes In R6/1 HD Mice PMID30811995
Homo sapiens, Enrichr library HDSigDB Human 2021

Study: PMID:30811995
Set type: gene signatures collected for Huntington's disease research
Resource: https://www.hdinhd.org/

Genes (1698):
ABCA1, ABCA7, ABCA8, ABCB10, ABCC12, ABCC8, ABHD14A, ABHD2, ABI3BP, ABLIM2, ACE, ACIN1, ACKR2, ACOT1, ACOT2, ACOT7, ACSF3, ACTA1, ACTN2, ACTR5, ACVR1C, ACY1, ACY3, ADAM12, ADAM8,
ADAMTS19, ADAMTS2, ADAMTS3, ADAMTS6, ADCY5, ADCY9, ADGRB2, ADGRF2P, ADGRF4, ADGRG1, ADGRG2, ADI1, ADORA1, ADORA2A, ADRA1A, ADRA2B, ADRA2C, AFG3L2, AGBL4, AGFG2, AGL, AGTR1, AHCY, AHI1, AHSA2P,
AIFM3, AIP, AJAP1, AK8, AKAIN1, AKAP5, AKIRIN2, AKR1C1, AKR1C2, AKR1C3, AKR1C4, AKT2, AKT3, ALCAM, ALDH9A1, ALOX12B, ALYREF, AMY1A, AMY1B, AMY1C, AMY2A, AMY2B, AMZ1, ANAPC7, ANGPT2,
ANGPTL2, ANKRD22, ANKRD33B, ANKRD35, ANKRD45, ANKRD63, ANKS1B, ANO2, ANO3, ANO5, ANP32E, ANXA10, ANXA5, AOAH, AOC2, AOX3P, APPBP2, AQP11, ARC, AREL1, ARG2, ARHGAP10, ARHGAP11A, ARHGAP18, ARHGAP36,
ARHGEF33, ARHGEF39, ARID3B, ARID5B, ARL4D, ARMCX4, ARMCX5-GPRASP2, ARMCX6, ARPP19, ARPP21, ARR3, ARRDC1, ARRDC3, ARSG, ASAP3, ASB16, ASB2, ASF1B, ASIC4, ASL, ASPDH, ASPHD2, ATAD2B, ATAT1, ATF6,
ATP10B, ATP1A1, ATP2A3, ATP2B1, ATP2B2, ATP6V1C2, ATXN1, AVPI1, B4GALT2, BACE2, BAG2, BAHCC1, BAIAP2, BAIAP3, BANK1, BARX1, BAZ1A, BBS2, BCKDHB, BCL11B, BCR, BEND3, BEND4, BEX1, BEX2,
BHLHE40, BID, BLOC1S1, BLVRB, BMP2, BMP7, BMPER, BNIP3, BNIPL, BORA, BRINP2, BRINP3, BRMS1, BRS3, BSPH1, BTBD17, BTC, C1QTNF12, C4A, C4B, C4B_2, C8orf44-SGK3, CA11, CA12, CA2,
CA5B, CABCOCO1, CABLES1, CABP1, CABP7, CACNA1E, CACNA2D3, CACNB1, CACNB2, CACNB3, CACNG1, CACNG4, CALCRL, CALM1, CALN1, CAMK1D, CAMK1G, CAMK2B, CAMK2N1, CAMK2N2, CAMK4, CAMKK1, CAMKK2, CAMKV, CAND2,
CAP1, CAPN12, CAPN5, CAPRIN2, CARTPT, CASQ1, CASQ2, CAST, CASTOR2, CASTOR3P, CATSPERD, CBR1, CBR3, CBX4, CBX7, CBX8, CCAR1, CCDC138, CCDC177, CCDC187, CCDC191, CCDC28B, CCDC3, CCDC42, CCDC62,
CCDC77, CCDC78, CCDC87, CCDC88C, CCHCR1, CCL25, CCM2, CCN2, CCNA2, CCNE1, CCNO, CCR5, CD200, CD302, CD4, CD55, CD59, CDADC1, CDC20, CDC25A, CDC25B, CDC42EP1, CDC42EP3, CDC45, CDC50B,
CDCA2, CDCA3, CDCP1, CDH13, CDH4, CDH9, CDHR1, CDK17, CDK5RAP3, CDKL1, CDKL5, CEBPA, CENPE, CENPW, CEP120, CEP128, CEP164, CEP192, CFAP184, CFAP300, CFAP47, CFAP54, CFAP57, CFAP74, CFAP92,
CGNL1, CHADL, CHAT, CHD3, CHI3L1, CHIA, CHID1, CHN1, CHRDL1, CHRM4, CHRM5, CHST1, CHST15, CHTF18, CIAO3, CIART, CITED2, CKAP4, CKB, CKS1B, CKS2, CLCN1, CLDN1, CLDN23, CLEC12A,
CLEC18A, CLEC18B, CLEC18C, CLEC1B, CLEC9A, CLMP, CLN3, CLSPN, CLSTN2, CNKSR2, CNNM3, CNPY4, CNR1, CNRIP1, CNTN4, CNTN5, CNTN6, CNTNAP1, CNTNAP3, CNTNAP3B, CNTNAP3C, CNTNAP5, CNTRL, COCH, COL11A1,
COL14A1, COL19A1, COL20A1, COL4A4, COL6A2, COL6A4P1, COL6A4P2, COL6A5, COL9A2, COLEC11, COQ10B, CORO2A, CORO2B, COX6A2, CPLX2, CPNE4, CPNE9, CPQ, CPTP, CRABP2, CRACD, CRACDL, CRB3, CREB3L2, CREG2,
CRISPLD1, CROCC, CRYM, CSF2RA, CST6, CST7, CTXN1, CUEDC1, CUL7, CX3CL1, CYB5R1, CYB5R5, CYLD, CYP27B1, CYP2S1, CYP4F11, CYP4F12, CYP4F2, CYP4F3, CYP4X1, CYS1, CYTIP, DACH1, DACH2, DAZ1,
DAZ2, DAZ3, DAZ4, DAZL, DBP, DCDC2, DCHS1, DCLK1, DCLK3, DCTPP1, DDAH2, DDB2, DDIT4L, DDN, DDX11, DDX11L8, DDX12P, DDX18, DDX21, DECR2, DEDD, DEPTOR, DGAT2, DGAT2L6, DGKA,
DGKB, DGKI, DGKZ, DGLUCY, DGUOK, DHCR24, DHRS3, DHRS4, DHRS4L1, DHRS4L2, DHX37, DIO2, DIRAS2, DLEU7, DLG5, DLGAP3, DLK1, DLL3, DLX6-AS1, DMKN, DNAAF11, DNAH1, DNAH7, DNAI4, DNAJC8,
DNAL1, DNASE1L2, DNHD1, DOK3, DOK4, DPH1, DPM3, DPP10, DPP4, DPY19L3, DPYD, DRAM1, DRC12, DRC4, DRD1, DRD2, DRD5, DSG1, DSP, DTX3L, DUSP14, DUSP15, DUSP16, DUSP18, DUSP19,
DUSP6, DYNLL2, DZIP1, ECE2, ECEL1, ECM1, ECT2, EFHC1, EFNA3, EGR1, EGR2, EGR3, EIF2AK2, EIF3B, EIF4EBP1, ELAC1, ELAPOR1, ELMOD1, EMID1, ENAH, ENHO, ENKUR, ENPP3, ENTPD1, EPB41L4B,
EPHX1, EPHX2, EPOP, EPOR, ERAP1, ERBB3, ERC2, ERCC3, ERMARD, ESR1, ETAA1, ETFRF1, EVA1A, EXOC3L4, EXTL1, EZH2, F2R, FADS1, FAIM, FAM117A, FAM131B, FAM163B, FAM184B, FAM219B, FAM228B,
FAM3C, FAM43A, FAM50A, FAM78A, FANCB, FANCD2, FAP, FAT1, FAT2, FBLIM1, FBLN5, FBN1, FBXL16, FBXL21P, FCHSD1, FDFT1, FFAR3, FGD1, FGD3, FGF3, FGGY, FHIP1A, FHIT, FIBCD1, FIBIN,
FJX1, FKBP14, FKBP4, FLNA, FLNC, FLRT3, FNDC9, FOXO1, FOXO6, FOXP4, FRAT1, FRAT2, FREM2, FREM3, FST, FSTL4, FXYD1, FZD7, GAA, GAB2, GAB4, GABRA6, GABRD, GADD45G, GALNS,
GALNT14, GALNT17, GALNT18, GALNT6, GAREM1, GASK1B, GATA2, GATAD2A, GBX1, GCAT, GCNT2, GDAP1L1, GDNF, GDPD5, GFAP, GFPT1, GGA1, GGACT, GIPC2, GJC2, GLCE, GLDN, GLI3, GMDS, GMFG,
GNAI2, GNB5, GNG3, GNG4, GNG7, GPAT2, GPCPD1, GPKOW, GPM6B, GPR12, GPR139, GPR153, GPR155, GPR158, GPR161, GPR179, GPR26, GPR3, GPR42, GPR45, GPR6, GPR83, GPR88, GPRASP1, GPRASP2,
GPRIN3, GPX6, GRAP2, GRB10, GREB1, GREB1L, GREM1, GRIA3, GRIK2, GRIN2A, GRIN2C, GRM1, GRM3, GRM4, GRM5, GRN, GRP, GSG1L, GSPT2, GSTM1, GSTM5, GSTO1, GTF3C6, GTSE1, GUCA1B,
GUCY2C, GUCY2F, GUSB, GXYLT2, H2AC20, H2BC10, H2BC21, H2BC4, H2BC5, H2BC6, H2BC7, H2BC8, H3C13, H3C14, H3C15, HAP1, HAS3, HAUS7, HBEGF, HCFC1R1, HDAC7, HEBP1, HEPACAM, HES1, HEXIM1,
HEY1, HINT2, HIPK2, HK1, HLA-DMA, HLA-DRB1, HLA-DRB3, HLA-DRB4, HLA-DRB5, HLF, HMG20A, HNRNPA2B1, HNRNPH3, HOMER1, HOOK2, HOXC4, HOXC5, HPCA, HPGD, HPN, HRAS, HRH3, HRK, HS3ST1, HS3ST4,
HSF4, HSP90AB1, HSP90AB3P, HSPB8, HSPBAP1, HTR1B, HTR2A, HTR4, HVCN1, ICAM5, ID2, ID4, IDH3A, IDO1, IER5, IER5L, IFI27, IFI27L1, IFI27L2, IFI44, IFIT1, IFIT1B, IGF1, IGF2BP3, IGFBP3,
IGFBP4, IGFN1, IGSF10, IGSF21, IGSF3, IGSF9, IKZF3, IL10RA, IL12RB1, IL17RB, IL17RC, IL18, IL1RAPL2, IL20RA, IL2RB, IL33, IMMP2L, IMPG1, INF2, INHBA, INKA2, INPP5J, INSC, INSIG1, INSL5,
INSL6, INSRR, INSYN1, INSYN2B, IPPK, IQGAP2, IQUB, IRF7, IRGM, IRX5, ISM1, ISOC2, ISYNA1, ITFG2, ITGA11, ITGA5, ITGA9, ITGAV, ITGAX, ITGB4, ITPKA, ITPKC, ITPR1, IVD, IVNS1ABP,
JAG1, JCAD, JOSD1, JPH4, JSRP1, KALRN, KASH5, KATNAL2, KAZALD1, KAZN, KBTBD12, KCNA1, KCNA4, KCNA5, KCNAB1, KCND2, KCNH1, KCNH3, KCNH4, KCNIP1, KCNIP2, KCNIP3, KCNJ12, KCNJ18, KCNJ2,
KCNJ4, KCNK13, KCNK2, KCNK4, KCNN1, KCNQ3, KCNQ5, KCNS1, KCNS2, KCNS3, KCNV1, KCTD16, KCTD17, KDM3A, KDM4B, KIAA1549L, KIF26B, KIF27, KIF4A, KIF4B, KIF5C, KIF7, KIRREL1, KIT, KITLG,
KLF10, KLF16, KLF9, KLHDC7A, KLHL1, KLHL14, KLHL2, KLHL20, KLHL40, KLK6, KREMEN1, KRT18, KRT222, KRT9, KYAT3, L3MBTL4, LAD1, LAMA3, LAMB3, LAMC2, LAPTM5, LARS2, LCTL, LDHD, LDLR,
LDLRAD4, LEPR, LHFPL5, LIMD2, LIN28B, LIN7B, LINC01089, LINGO3, LIPG, LMF2, LMO2, LMX1B, LOX, LPCAT4, LRATD2, LRRC1, LRRC10B, LRRC20, LRRC32, LRRC47, LRRC61, LRRC7, LRRC9, LRRK2, LRRN3,
LRTM2, LTBP4, LTK, LYNX1, LYNX1-SLURP2, LYPD6B, LZTS3, MACROD1, MACROH2A1, MAD2L1, MAFA, MAGEE2, MAGEL2, MAL2, MAP2K3, MAP3K20, MAPDA, MAPK4, MARCKSL1, MAS1, MAST3, MASTL, MBTPS1, MCEE, MCF2L,
MCHR1, MCM6, MCTP1, MCTS1, MDH1B, ME2, MEAK7, MEGF11, MEI1, MEOX2, METRN, MEX3A, MFN1, MGAT4B, MGAT4C, MGLL, MICU3, MIR100HG, MIR134, MIR382, MIR543, MIR544A, MME, MMP17, MORC2,
MORC4, MOXD1, MPI, MPZL1, MPZL3, MRC1, MRGPRE, MRI1, MROH1, MRPL41, MSI1, MSMO1, MSRA, MTA3, MTTP, MXD1, MYBL1, MYBPC3, MYD88, MYH7B, MYL6B, MYO1A, MYO1B, MYO3B, MYO5B,
MYO5C, MYO7B, MYOM3, MYRIP, MYT1L, N4BP2, N4BP3, NAA80, NAB2, NACAD, NAGK, NAIP, NAP1L5, NAPB, NCAPG, NDFIP2, NECAB1, NECAB2, NECTIN2, NEDD4L, NEDD9, NEK2, NELFB, NETO2, NEU2,
NEXMIF, NFAM1, NFATC3, NFE2L3, NFIL3, NFXL1, NFYA, NFYC, NGEF, NGFR, NHP2, NIF3L1, NIN, NIP7, NIPAL4, NKPD1, NKX2-2, NKX6-1, NLRP10, NLRP6, NME4, NMNAT3, NNAT, NOD2, NOL10,
NOP14, NOS1, NOXRED1, NPAS2, NPAS4, NPR2, NPTX2, NPY1R, NPY2R, NR1D1, NR1H2, NR1H4, NREP, NRG4, NRIP1, NRIP2, NRP1, NRTN, NT5E, NTRK1, NTRK3, NUDT12, NUDT6, NUP35, NXPH1,
OACYLP, OAS2, OASL2P, OBSCN, ODAD3, ODF4, OIP5, OLIG1, ONECUT1, ONECUT2, OPN3, OPRD1, OPRK1, OR2Y1, OR4E1, OSBP2, OSBPL8, OTOF, OTUD7B, OTULINL, OVGP1, OXGR1, P2RX6, P2RX7, PABPN1,
PAFAH1B3, PALLD, PANTR1, PANX2, PAPLN, PARD6B, PARP10, PARP12, PARP14, PARP3, PARP8, PARP9, PARS2, PASK, PAX6, PCBD2, PCDH19, PCDH20, PCDHB11, PCDHB12, PCDHB13, PCDHB14, PCDHB15, PCDHB2, PCDHB3,
PCDHB4, PCDHB5, PCDHB7, PCDHB8, PCED1A, PCP4, PCSK1N, PCSK2, PCSK9, PDE10A, PDE1B, PDE1C, PDE6B, PDE6H, PDE7B, PDP1, PDPK1, PDPK2P, PDYN, PDZD2, PELI2, PENK, PER1, PER3, PERP,
PGAM2, PGBD5, PHACTR1, PHEX, PHF1, PHF2, PHYH, PHYHIP, PIK3C2B, PITPNM2, PITPNM3, PIWIL2, PKHD1, PKHD1L1, PKP2, PLA2G4A, PLAG1, PLB1, PLCB1, PLCH2, PLCXD1, PLCZ1, PLD6, PLEK2, PLEKHA5,
PLEKHD1, PLEKHG4, PLK2, PLK5, PLP1, PLPPR1, PLXNA3, PLXNB3, PM20D1, PMEPA1, PNN, PNPLA1, PODXL2, POFUT4, POGLUT3, POLA2, POLN, POLR2A, PORCN, POSTN, POU4F1, PPARG, PPIL6, PPL, PPM1G,
PPP1CA, PPP1R16B, PPP1R1A, PPP1R1B, PPP1R2, PPP1R26, PPP1R2B, PPP1R2P1, PPP1R3C, PPP1R3F, PPP1R9A, PPP1R9B, PPP2R1B, PPP2R2A, PPP3CA, PPP3R1, PPP4R4, PRADC1, PRCD, PRDM5, PREPL, PRIMA1, PRKAR2A, PRKCB, PRKCG,
PRKCH, PRKD1, PRKG2, PRMT8, PROB1, PRODH, PROX1, PRPF3, PRPSAP1, PRR11, PRR13, PRR22, PRR3, PRRC1, PRRC2C, PRRT1B, PRRT3, PRRT4, PRSS23, PSD, PSMB10, PSMC3IP, PSMD3, PSMD7, PSME1,
PSRC1, PSTPIP2, PTCD1, PTCH2, PTHLH, PTK2B, PTPN5, PTPN7, PTPRK, PTTG1IP, PTTG1IP2, PUS7L, PWWP2B, PXDN, QPCT, QRFPR, RAB15, RAB23, RAB37, RAB39A, RAB40A, RAB40AL, RAB40B, RAB40C, RAB9B,
RACGAP1, RAI14, RAMP1, RAMP3, RAP1GAP, RAP1GAP2, RARB, RARRES2, RASD2, RASGEF1A, RASGEF1C, RASGRP1, RASGRP2, RASL10A, RASL10B, RASL11B, RASSF7, RBFOX1, RBM11, RBP1, RBP4, RCN1, RCOR2, RDH12, REC8,
RECQL4, REEP1, REL, RELB, REM2, RERG, RFC5, RFLNB, RGCC, RGS10, RGS11, RGS12, RGS14, RGS19, RGS2, RGS4, RGS7BP, RGS9, RHBDL3, RHNO1, RHOBTB2, RHOV, RHPN1, RILP, RIMS1,
RIN1, RIPOR1, RLN1, RLN2, RMND5B, RNF112, RNF144A, RNF150, RNF166, RNF207, RNF213, RNF26, RNF5, RNR2, ROBO3, ROR1, RORC, RPH3A, RPL28, RPL3, RPL9, RPS6KA4, RPS6KA5, RPS6KA6, RRAGD,
RSAD2, RSKR, RSPH10B, RSPH10B2, RSPO1, RTL8A, RTL8B, RTL8C, RTN4RL1, RTP4, RUMY1, RUMY2, RUMY3, RUMY4, RXRG, RYR1, RYR2, RYR3, S100A10, S100A3, S100PBP, SACK1B, SACK1D, SALL1, SALL3,
SAMD1, SAMD14, SAP130, SASS6, SAT2, SBK1, SBK3, SBSN, SBSPON, SCN2B, SCN4B, SCN9A, SCRN2, SCRN3, SCRT2, SCUBE3, SDCBP2, SDHA, SDR9C7, SEC14L1, SEC14L2, SEC14L3, SELENON, SELENOV, SEMA3D,
SEMA4D, SEMA4G, SEMA5B, SEMA6C, SEMA7A, SEPTIN5, SERPINA9, SERPINB1, SERPINF1, SERPINH1, SEZ6, SFMBT2, SGF29, SGK1, SGK3, SH2D5, SH3BGRL2, SH3BP5, SH3PXD2A, SH3RF2, SH3TC2, SH3YL1, SHB, SHCBP1L, SHF,
SHISA2, SHISA3, SHISA9, SHKBP1, SHMT2, SIPA1L1, SIVA1, SKIL, SKOR1, SLA2, SLC10A4, SLC16A6, SLC17A8, SLC1A6, SLC22A3, SLC24A2, SLC24A4, SLC25A25, SLC25A53, SLC26A5, SLC26A7, SLC27A3, SLC2A10, SLC30A2, SLC35E3,
SLC35F5, SLC35G2, SLC37A4, SLC38A1, SLC39A5, SLC39A6, SLC41A1, SLC47A1, SLC47A2, SLC4A11, SLC4A4, SLC5A5, SLC5A7, SLC75A1, SLC7A1, SLC7A4, SLC8A2, SLC9A2, SLC9A5, SLC9B2, SLCO2A1, SLITRK6, SLMAP, SLX4IP, SMAD3,
SMARCD3, SMC2, SMG5, SMIM24, SMIM30, SMIM35, SMIM41, SMOC1, SMPD3, SNF8, SNHG11, SNHG3, SNN, SNRNP48, SNTB2, SNTG2, SNTN, SNW1, SOCS2, SOHLH1, SORBS2, SORCS2, SORCS3, SORT1, SOWAHA,
SOWAHB, SOX10, SP110, SPACA6, SPAG4, SPAG5, SPAG6, SPATA1, SPATA13, SPATA21, SPATA2L, SPHK2, SPINT1, SPMAP2, SPOCK3, SPRY2, SPTBN2, SREBF1, SRGAP1, SRP54, SRPRB, SRPX, SRSF4, SSBP4, SSC5D,
SSH1, SSTR5, ST6GAL2, ST8SIA2, ST8SIA3, STAC3, STAMBPL1, STARD10, STAT1, STAT4, STC1, STIL, STIP1, STK26, STK32A, STK33, STK36, STK39, STMN4, STPG2, STRA6LP, STRIP1, STRIP2, STRN, STX12,
STXBP6, SUGP1, SULF1, SUMF2, SUSD2, SUV39H1, SV2C, SYCP2, SYCP2L, SYDE1, SYNDIG1L, SYNE4, SYNPO2, SYNPR, SYP, SYT10, SYT12, SYT14, SYT2, SYT9, SYTL2, TACC1, TACR1, TACR3, TAF10,
TAF15, TAF4B, TAFA1, TAOK3, TAP2, TAS2R4, TBC1D10C, TBC1D2, TBC1D4, TBC1D8, TBKBP1, TC2N, TCEAL3, TCEAL5, TCF7, TCFL5, TCOF1, TCP11L1, TCTN2, TDG, TDRD1, TDRD5, TDRP, TEAD1, TEF,
TENT5B, TESC, TEX13B, TEX14, TFR2, TGFBR3L, THBS2, THEM6, THSD1, THSD4, TIAM2, TIMP2, TJAP1, TLCD1, TLCD3A, TLE2, TLL1, TLNRD1, TMC3, TMEM114, TMEM116, TMEM130, TMEM132A, TMEM132B, TMEM132C,
TMEM132D, TMEM143, TMEM14A, TMEM158, TMEM170A, TMEM192, TMEM200B, TMEM255A, TMEM278, TMEM44, TMEM52, TMEM86B, TMEM97, TMOD1, TMPRSS5, TMPRSS6, TMPRSS9, TMUB1, TNFRSF13C, TNFRSF25, TNFRSF4, TNNT1, TNNT2, TNS3, TOMM70,
TOP1MT, TOX3, TP53, TPBG, TPM1, TPST1, TPST2, TPX2, TRA2A, TRAIP, TRANK1, TRAPPC6A, TRAT1, TRIB3, TRIM17, TRIM25, TRIM26, TRIM56, TRMT2B, TRMT61A, TRPC3, TRPC6, TRPV2, TSBP1, TSC22D2,
TSPAN6, TTC28, TTC39A, TTLL11, TTLL3, TTN, TTPA, TUBA4A, TUBD1, TUSC1, TWIST1, TYRO3, UBE2G2, UBE2L3, UBE2L5, UNC13C, UPB1, USP13, USP18, USP2, USP41P, UVSSA, VANGL2, VASN, VAT1,
VAT1L, VILL, VIP, VIPR1, VPS37D, VRK1, VSTM2B, VTI1B, VWA5A, VWA5B2, VWA7, WASF1, WBP2, WDR54, WDR5B, WDR6, WDR76, WFDC3, WIPF1, WIPF3, WIZ, WNK4, WNT7A, WNT8B, WSCD2,
WT1, XKRX, XRCC2, XRRA1, YIPF2, YJEFN3, YPEL2, ZBTB17, ZBTB18, ZBTB8A, ZC3HAV1, ZCCHC12, ZCCHC18, ZCCHC3, ZCCHC4, ZCWPW1, ZCWPW2, ZDBF2, ZDHHC12, ZDHHC15, ZEB1-AS1, ZFAS1, ZFP92, ZFPM1, ZFYVE28,
ZMAT4, ZNF107, ZNF136, ZNF180, ZNF208, ZNF217, ZNF22, ZNF250, ZNF274, ZNF3, ZNF333, ZNF365, ZNF367, ZNF618, ZNF692, ZNF711, ZNF729, ZNF878, ZNF91, ZNF99, ZSCAN2, ZSCAN29, ZSWIM6
